# CPC020 A375 6H-chloramphenicol-10.0

Organism: Homo sapiens
Source: Enrichr library LINCS L1000 Chem Pert
Set type: genes differentially expressed after treatment with a drug or compound
Resource: https://clue.io/

Up-regulated or higher (14):
- APBA1 (amyloid beta precursor protein binding family A member 1)
- ATXN10 (ataxin 10)
- BTF3P11 (basic transcription factor 3 pseudogene 11)
- CA14 (carbonic anhydrase 14)
- COCH (cochlin)
- DEFB1 (defensin beta 1)
- IFT81 (intraflagellar transport 81)
- ITGA2B (integrin subunit alpha 2b)
- ITGB4 (integrin subunit beta 4)
- JPT2 (Jupiter microtubule associated homolog 2)
- NABP1 (nucleic acid binding protein 1)
- PATJ (PATJ crumbs cell polarity complex component)
- PWP1 (PWP1 homolog, endonuclein)
- RRP1B (ribosomal RNA processing 1B)

Down-regulated or lower (14):
- ACO2 (aconitase 2)
- ASMT (acetylserotonin O-methyltransferase)
- CD3E (CD3 epsilon subunit of T-cell receptor complex)
- CDC14B (cell division cycle 14B)
- CHRNG (cholinergic receptor nicotinic gamma subunit)
- CYLD (CYLD lysine 63 deubiquitinase)
- ENPP1 (ectonucleotide pyrophosphatase/phosphodiesterase 1)
- EPS8L2 (EPS8 signaling adaptor L2)
- IDH2 (isocitrate dehydrogenase (NADP(+)) 2)
- IFT122 (intraflagellar transport 122)
- NMT1 (N-myristoyltransferase 1)
- ZSCAN18 (zinc finger and SCAN domain containing 18)
- ZSCAN2 (zinc finger and SCAN domain containing 2)
- ZSCAN5A (zinc finger and SCAN domain containing 5A)
